Silenced gene: C11orf87
Species: Homo sapiens
Database: CM4AI KOLF21J CRISPRi Gene Perturbation Atlas, Harmonizome

Up-regulated genes (268):
AANAT, ABCB11, ACY3, ADORA3, AMIGO3, ANKRD63, APOA5, AQP8, ARAP3, ARHGAP20, ARR3, ARRB2, ASB17, ASTL, ATRNL1, BANF2, BSND, BSX, C10orf120, C10orf67, C11orf91, C1QTNF9, C20orf204, C5AR2, CA4,
CALML6, CASQ1, CATSPER4, CCDC142, CCDC17, CCDC78, CCR6, CD44, CDH10, CEBPE, CETP, CFB, CFHR3, CHRNA6, CHST5, CIMIP2C, CIMIP7, CLCN2, CLDN16, CLEC3A, CLRN1, CNTN1, COPS2, CORO7, CRIP2,
CRIPTO, CTSS, CXCR2, CXCR6, CYLC2, CYP4F3, CYSRT1, CYTH3, DCAF10, DCAF4L1, DDR2, DHRS13, DNAJC5B, DNASE2B, DYNLT2B, ERVW-1, FAHD2A, FAIM2, FAM107A, FBXO40, FIZ1, FNDC8, FOLR3, FRK, FUT6,
G0S2, GAGE10, GAL3ST2, GALK1, GALR3, GFI1, GFRAL, GJB6, GMFG, GOLGA6C, GOLGA8M, GOLGA8R, GPBAR1, GPR62, GPR83, GPRC6A, GRIA2, GSTT4, GYPB, H3C13, HAMP, HBB, HEPHL1, HEPN1, HIGD1C,
HMGCLL1, HRH1, HTR3B, HYCC1, IFIT1B, IL11RA, INSL3, INSM1, INSRR, ISLR, ITGA3, ITGBL1, ITM2B, ITPRID1, KCNE2, KIAA1210, KLF1, KLHL33, KLHL35, KLK1, KLK4, LMO1, LOC124903233, LOC124909439, LPCAT3,
LRTM3, MAF1, MCHR1, MEIG1, MEP1A, MFAP3, MRGPRX3, MSX1, MYO10, MYPN, NAP1L4, NBN, NDRG3, NEDD4, NEU4, NGB, NIBAN3, NLRP14, NMUR1, NOG, NOTCH2NLR, NTF4, NTSR2, NUCB2, NUTM2D,
ODAPH, OLIG1, OR10A4, OR2H2, OR3A1, OR5P3, P2RY8, PAIP2, PARP4, PAX7, PCDHA7, PCDHB10, PCDHGA3, PDIA2, PIP, PLB1, PRDM12, PRND, PRR4, PRRX1, PRSS38, PRTN3, PSMB5, PTPRC, PXDC1,
R3HCC1L, RAB27B, RALGPS1, RAMP3, RANBP3L, RBBP6, RBM44, RC3H1, RDH8, RERGL, RGPD2, RHAG, RHBDD2, RHCG, RHEX, RNF146, RNF17, ROBO4, ROPN1B, RSPH10B2, RTL5, S100A3, SAMD7, SCG3, SCGN,
SCNN1D, SCRT2, SDSL, SEL1L2, SEMA6A, SERPINA10, SERPINA12, SERTM2, SH2D1A, SIGLECL1, SLC26A4, SLC46A3, SLC5A7, SLC6A20, SLC9A3, SLFN11, SMIM31, SNAI2, SPACA3, SPATS1, SPDYE2B, SPINT4, SST, ST3GAL3, ST6GALNAC1,
STEAP1, STEAP4, STK11IP, SYCP3, SYNE3, SYNJ1, TAF7L, TAF9B, TAFA3, TBPL2, TBX10, TBX15, TBX21, TCAP, TEX29, TH, THBD, THSD8, TLR6, TMEM176A, TMEM215, TMEM225B, TMEM245, TNFRSF13C, TNFSF4,
TRPV6, TSHZ1, TSPAN32, TTR, UBE2D2, UBXN1, UGT2B4, VSX2, VWA7, WDFY3, WDR38, WFDC6, WNT11, ZAN, ZAR1, ZNF287, ZNF703, ZNF808
